trichostatin A-4565
Homo sapiens, Harmonizome dataset CMAP Signatures of Differentially Expressed Genes for Small Molecules

Set type: small molecule perturbation
Association: gene-small molecule associations by differential expression of gene following small molecule perturbation
Measurement: gene expression by microarray

Increased expression (100):
BEX1, PSMB9, BIRC3, TNFAIP3, REPS2, RNF24, PTPN13, RAB11FIP1, PLSCR4, DUSP10, RGL1, AVPI1, TAOK3, ITGA7, SH3GL3, SNAPC1, RAI2, FYN, CCN2, ZFP36, GMPR, SIRT4, ARG2, DNAJC6, PLPPR4,
SLC30A1, SYT1, GPRC5B, ADRB2, CDKN1A, ST3GAL5, NEDD4L, CCN1, FABP4, GFPT2, MAP1A, BMP4, VGLL3, SORBS1, BMP6, HOXA1, H1-10, BAMBI, IRF6, CTH, ESRRG, LMCD1, ABAT, CRISPLD2, CCDC68,
GLS, STC1, TUFT1, ABTB2, DIPK1A, KCNS3, MMP17, ASMTL, RGCC, RETREG1, CORO1A, BMAL1, PDE4DIP, PAIP2B, SERPINE1, PDGFRA, GPRC5A, KCNJ2, TPMT, FBXW7, AQP3, PPL, CPM, USP2, SYNE3,
PTK2B, SERPINI1, TRAFD1, PLK2, ATG2A, PTCH1, AGTR1, EGR2, COBL, CDC42EP3, DUSP5, RND1, STOM, DNAJC12, CCNA1, TUBB2B, RGS4, KIF5C, DUSP1, C1orf116, DENND3, PRKAR2B, TRIM29, PELI2, ABCG1

Decreased expression (100):
ADNP AP5S1 ARHGEF5 ARSJ ATF1 BCAR3 BNC2 CAND2 CASD1 CBR3 CLCF1 CMAS COA7 COG7 COIL CPEB1 CTCF CUL1 DEPDC1 DFFB DNAJC7 ERMAP FADD FAIM FAN1
FJX1 FOXA1 FST GABPA GABPB1 GBX2 GTF2I HAS2 HIRIP3 HMGA2 IFIT2 INHBB KAT6B KEAP1 KLHL12 KMT5B LANCL2 LIF LMNB1 LPAR1 LRFN4 LRRC37A3 LRRC41 LUC7L2 LY6G5C
MACROH2A2 MAP3K2 MED24 MEPCE MSL1 NHEJ1 NLRX1 NME6 NMI NUPR1 OPA3 PALMD PHF11 PLPP3 PPP4R3B PTPN9 RBM23 RBM4B RIN2 RNF125 SERPINH1 SETD1B SFMBT1 SIM2 SLC14A1
SMAGP SMG9 SMPDL3A SMYD5 SNX5 SRSF4 SRSF8 STBD1 SUV39H1 TGFB1I1 TLCD3A TNFRSF12A TRIB3 UBTF UBXN8 UNKL USP21 VEGFC ZBED1 ZC3H4 ZNF165 ZNF32 ZNF532 ZNF668 ZNF692
